Organism: Homo sapiens
Source: Harmonizome dataset CMAP Signatures of Differentially Expressed Genes for Small Molecules
Set type: small molecule perturbation
Association: gene-small molecule associations by differential expression of gene following small molecule perturbation
Measurement: gene expression by microarray

Increased expression (100):
- ALG12 (ALG12 alpha-1,6-mannosyltransferase)
- ARHGEF11 (Rho guanine nucleotide exchange factor 11)
- ATAT1 (alpha tubulin acetyltransferase 1)
- ATXN2L (ataxin 2 like)
- BORCS6 (BLOC-1 related complex subunit 6)
- CALD1 (caldesmon 1)
- CCDC198 (coiled-coil domain containing 198)
- CCDC85B (coiled-coil domain containing 85B)
- CDKN1C (cyclin dependent kinase inhibitor 1C)
- CFAP69 (cilia and flagella associated protein 69)
- CLIP4 (CAP-Gly domain containing linker protein family member 4)
- CPEB1 (cytoplasmic polyadenylation element binding protein 1)
- CPN2 (carboxypeptidase N subunit 2)
- CREB1 (cAMP responsive element binding protein 1)
- CRELD1 (CRELD disulfide isomerase 1)
- CRTC1 (CREB regulated transcription coactivator 1)
- CXCL3 (C-X-C motif chemokine ligand 3)
- CXCL8 (C-X-C motif chemokine ligand 8)
- CYP2D6 (cytochrome P450 family 2 subfamily D member 6 (gene/pseudogene))
- DDIT3 (DNA damage inducible transcript 3)
- DGCR11 (DiGeorge syndrome critical region gene 11)
- DGCR5 (DiGeorge syndrome critical region gene 5)
- DMTN (dematin actin binding protein)
- DNAJB9 (DnaJ heat shock protein family (Hsp40) member B9)
- DNAL4 (dynein axonemal light chain 4)
- EHF (ETS homologous factor)
- ELK4 (ETS transcription factor ELK4)
- EPS8L1 (EPS8 signaling adaptor L1)
- ETNK2 (ethanolamine kinase 2)
- FAM131B (family with sequence similarity 131 member B)
- FASTKD2 (FASTK mitochondrial RNA regulator 2)
- FBXL15 (F-box and leucine rich repeat protein 15)
- FBXO31 (F-box protein 31)
- GABARAPL1 (GABA type A receptor associated protein like 1)
- GMPR (guanosine monophosphate reductase)
- GPR17 (G protein-coupled receptor 17)
- GRIK2 (glutamate ionotropic receptor kainate type subunit 2)
- HERPUD1 (homocysteine inducible ER protein with ubiquitin like domain 1)
- HFE (homeostatic iron regulator)
- HLA-DPA1 (major histocompatibility complex, class II, DP alpha 1)
- HMOX1 (heme oxygenase 1)
- HOXC11 (homeobox C11)
- HSPA5 (heat shock protein family A (Hsp70) member 5)
- IKBKE (inhibitor of nuclear factor kappa B kinase subunit epsilon)
- IL11 (interleukin 11)
- IRF4 (interferon regulatory factor 4)
- IRX4 (iroquois homeobox 4)
- ITGB4 (integrin subunit beta 4)
- ITGB7 (integrin subunit beta 7)
- ITPR3 (inositol 1,4,5-trisphosphate receptor type 3)
- KBTBD11 (kelch repeat and BTB domain containing 11)
- KCNJ4 (potassium inwardly rectifying channel subfamily J member 4)
- KCNS3 (potassium voltage-gated channel modifier subfamily S member 3)
- KDM4C (lysine demethylase 4C)
- KLF13 (KLF transcription factor 13)
- KMO (kynurenine 3-monooxygenase)
- LAMP1 (lysosome associated membrane protein 1)
- MON1B (MON1 vesicular trafficking associated B)
- MPI (mannose phosphate isomerase)
- MRNIP (MRN complex interacting protein)
- MUC1 (mucin 1, cell surface associated)
- MXD3 (MAX dimerization protein 3)
- NEAT1 (nuclear paraspeckle assembly transcript 1)
- NEURL1 (neuralized E3 ubiquitin protein ligase 1)
- OAZ3 (ornithine decarboxylase antizyme 3)
- OLFML2B (olfactomedin like 2B)
- OVGP1 (oviductal glycoprotein 1)
- OXLD1 (oxidoreductase like domain containing 1)
- P2RY4 (pyrimidinergic receptor P2Y4)
- PCDHGA10 (protocadherin gamma subfamily A, 10)
- PCK2 (phosphoenolpyruvate carboxykinase 2, mitochondrial)
- PDE8B (phosphodiesterase 8B)
- PDIA4 (protein disulfide isomerase family A member 4)
- PGAP6 (post-GPI attachment to proteins 6)
- PHLDB1 (pleckstrin homology like domain family B member 1)
- PLCD1 (phospholipase C delta 1)
- PLCG1 (phospholipase C gamma 1)
- PLXNC1 (plexin C1)
- PPFIA3 (PPFI scaffold protein A3)
- PRKCI (protein kinase C iota)
- PTCRA (pre T cell antigen receptor alpha)
- PTGER1 (prostaglandin E receptor 1)
- PTK6 (protein tyrosine kinase 6)
- RARG (retinoic acid receptor gamma)
- RHPN1-AS1 (RHPN1 antisense RNA 1)
- ROM1 (retinal outer segment membrane protein 1)
- RWDD2A (RWD domain containing 2A)
- SDF2L1 (stromal cell derived factor 2 like 1)
- SIX3 (SIX homeobox 3)
- SLC35C1 (solute carrier family 35 member C1)
- SSH3 (slingshot protein phosphatase 3)
- ST6GALNAC4 (ST6 N-acetylgalactosaminide alpha-2,6-sialyltransferase 4)
- STOM (stomatin)
- TLR2 (toll like receptor 2)
- TMEM209 (transmembrane protein 209)
- TMEM50B (transmembrane protein 50B)
- TMEM8B (transmembrane protein 8B)
- TMSB15A (thymosin beta 15A)
- TRIB3 (tribbles pseudokinase 3)
- VPS13D (vacuolar protein sorting 13 homolog D)

Decreased expression (99):
AATF, ACAD10, ANKRD27, ATAD5, ATG16L1, B3GNT2, BATF3, CDCA8, CENPA, CHST10, CNKSR1, CNTNAP3B, CRYBA2, CRYBB2P1, CSRNP3, DBF4, DEPDC1, DSPP, EGF, ENTPD3, ERN2, EVPL, FA2H, FAM120C, FANCC,
FCHSD2, FEM1C, FOXN2, FSD1, GAL3ST4, GJC1, GTF3C4, H1-4, H4C3, HJURP, HLX, HYMAI, IFT22, IL17RA, JMJD4, KCNN4, KIF20A, KIRREL1, LHX6, LOC100286895, LRP3, MAP3K12, MCM9, MN1, NDC80,
NDE1, NFIL3, NLGN1, NMRK1, ONECUT2, OR7E156P, PAFAH1B2, PALMD, PCF11, PCOLCE, PDLIM2, PHC1, PIP5K1C, PLEKHO2, PLK1, POLR1HASP, POU2F1, PPRC1, PRKCD, PRMT7, PSRC1, RASSF1, RGS17, RIGI, SCUBE3,
SH3TC2, SLC14A1, SMG9, SND1-IT1, SRGAP2, STAG3L4, SULT1B1, SYTL2, TICAM1, TIMM50, TRPM4, TSKU, TULP4, TXNIP, UBQLN4, UGGT2, USB1, YRDC, ZBTB39, ZFP36, ZNF254, ZNF304, ZNF385D, ZNF552

Gene set: methotrexate-6318
